# Elimusertib hydrochloride_NCI-H2030

Organism: Homo sapiens
Source: Harmonizome dataset Tahoe Therapeutics Tahoe 100M Perturbation Atlas
Set type: drug perturbation
Association: gene-drug perturbation associations by differential expression of gene following drug perturbation
Measurement: gene expression by RNA-seq

Elimusertib hydrochloride perturbation in NCI-H2030 cell line (Tahoe Therapeutics)

Increased expression (100):
PM20D1, HNRNPA1, BASP1, VIM, SMOC1, PPP1R15A, CRIM1, ZSWIM6, KYNU, ARIH1, PDE4D, MYH9, AKAP12, CALR, MYOF, FLNA, HSPA5, HIVEP2, FGA, DSCAM, ATF4, STAT3, PLEC, APLP2, NTN4,
GALNT2, EEF2, ELL2, NFE2L2, AHNAK, FGG, CCL5, WAC, FTH1, NR4A2, PPP6R3, PTPRJ, CAVIN1, IGF1R, KRT18, FAM107B, MRTFA, NR4A3, INTS6, PMEPA1, ANKRD11, CEP250, KIAA0319, RHOA, FOXO3,
EEF1G, KDM3A, SLC39A14, CABIN1, HERC4, HNRNPU, PSEN1, CUX1, PABPC1, RPS9, CMIP, ACIN1, CTNND1, CABLES1, RHOB, RPL13A, PDE10A, PIK3R3, HYOU1, NFE2L1, SYNE2, CASC3, EFNA1, H1-2, P4HA2,
HDAC5, RORA, SOD2, APP, RBM8A, RPS4X, SLC9A1, DDX3X, RNF10, EIF4B, PHLDB2, RPL4, TPD52L2, NUMA1, LANCL1, USF1, RBM5, VCL, HMGB2, HNRNPR, ABL1, RHOV, CDK13, CANX, SEMA4A

Decreased expression (100):
MT2A, ROBO2, GAPDH, IGF2, HSP90AA1, TM4SF1, TXNRD1, GRAMD1B, ACTG1, FTL, ERO1A, CXCL8, IER3, TFPI2, ITGB1, DOCK4, AP2B1, CYP1B1, TOP2A, POTEF, RTN4, KTN1, KIF5B, STC1, THSD4,
RPS6, PKM, BIRC3, CALM2, NAV3, PDIA3, ENO1, RPL37A, ASPH, EGR1, SLC38A1, CLTC, RICTOR, RBM25, KMT2E, ITGA2, ZNF207, MKI67, NRG1, NQO1, MAP1LC3B, PSMD14, TFPI, RBM39, DST,
PRPF40A, RPS27A, IL6, RPS25, USP34, S100A6, CENPF, TPM4, AK1, VMP1, RPS2, RPL35A, ACTR2, S100A11, SEPTIN7, TRIP12, ECT2, RPS12, PRDX1, HMGA1, SERPINE2, ERRFI1, TPT1, MARK3, NUCKS1,
PFN1, NUP58, CCT5, TPM3, MBNL1, PTP4A1, SIPA1L1, FMNL2, SRGAP1, CDCP1, PTPN12, DENND4A, RPL31, TMOD3, PYGL, SNX14, S100A10, PARD3, SLC4A7, NCEH1, PTMA, SRGN, ACTR3, ARPC2, EIF5B
